Gene set: CPC012 HCC515 6H-BRD-K68588778-10.0
Species: Homo sapiens
Database: Enrichr library LINCS L1000 Chem Pert
Set type: genes differentially expressed after treatment with a drug or compound
Resource: https://clue.io/

Up-regulated or higher (50):
- ABR (ABR activator of RhoGEF and GTPase)
- ADAM22 (ADAM metallopeptidase domain 22)
- APOE (apolipoprotein E)
- ARAP2 (ArfGAP with RhoGAP domain, ankyrin repeat and PH domain 2)
- BMAL1 (basic helix-loop-helix ARNT like 1)
- C5 (complement C5)
- CBLL1 (Cbl proto-oncogene like 1)
- CBX6 (chromobox 6)
- CCHCR1 (coiled-coil alpha-helical rod protein 1)
- CCNH (cyclin H)
- CD6 (CD6 molecule)
- CDH3 (cadherin 3)
- CFH (complement factor H)
- CGREF1 (cell growth regulator with EF-hand domain 1)
- CLCNKB (chloride voltage-gated channel Kb)
- COA1 (cytochrome c oxidase assembly factor 1)
- COCH (cochlin)
- CUL5 (cullin 5)
- DEFB1 (defensin beta 1)
- DENR (density regulated re-initiation and release factor)
- DNAH3 (dynein axonemal heavy chain 3)
- DSP (desmoplakin)
- ELK4 (ETS transcription factor ELK4)
- FAM184A (family with sequence similarity 184 member A)
- FGA (fibrinogen alpha chain)
- FZD2 (frizzled class receptor 2)
- GABBR2 (gamma-aminobutyric acid type B receptor subunit 2)
- GLRX (glutaredoxin)
- H2BC8 (H2B clustered histone 8)
- IRS4 (insulin receptor substrate 4)
- KATNA1 (katanin catalytic subunit A1)
- KIAA0753 (KIAA0753)
- LOC220594
- LSM14A (LSM14A mRNA processing body assembly factor)
- MAP2K2 (mitogen-activated protein kinase kinase 2)
- MARS1 (methionyl-tRNA synthetase 1)
- MTMR7 (myotubularin related protein 7)
- NCR3 (natural cytotoxicity triggering receptor 3)
- NPY (neuropeptide Y)
- PARD3 (par-3 family cell polarity regulator)
- PDE4DIP (phosphodiesterase 4D interacting protein)
- PPP2R5A (protein phosphatase 2 regulatory subunit B'alpha)
- RAB11FIP2 (RAB11 family interacting protein 2)
- REX1BD (required for excision 1-B domain containing)
- SLC38A6 (solute carrier family 38 member 6)
- TMEM97 (transmembrane protein 97)
- TRIM13 (tripartite motif containing 13)
- UTP14A (UTP14A small subunit processome component)
- XK (X-linked Kx blood group antigen, Kell and VPS13A binding protein)
- ZNF821 (zinc finger protein 821)

Down-regulated or lower (34):
- PRPF18 (pre-mRNA processing factor 18)
- AOX1 (aldehyde oxidase 1)
- CCL18 (C-C motif chemokine ligand 18)
- PRR5 (proline rich 5)
- CD58 (CD58 molecule)
- SNHG20 (small nucleolar RNA host gene 20)
- KCNJ12 (potassium inwardly rectifying channel subfamily J member 12)
- DIPK2B (divergent protein kinase domain 2B)
- TANC2 (tetratricopeptide repeat, ankyrin repeat and coiled-coil containing 2)
- CD84 (CD84 molecule)
- MTCL1 (microtubule crosslinking factor 1)
- TALDO1 (transaldolase 1)
- BRCA2 (BRCA2 DNA repair associated)
- KCNK5 (potassium two pore domain channel subfamily K member 5)
- AQP1 (aquaporin 1 (Colton blood group))
- P2RY13 (purinergic receptor P2Y13)
- HMBS (hydroxymethylbilane synthase)
- CAPN6 (calpain 6)
- GMDS (GDP-mannose 4,6-dehydratase)
- FKBP1A (FKBP prolyl isomerase 1A)
- TPSB2 (tryptase beta 2)
- MOG (myelin oligodendrocyte glycoprotein)
- DVL2 (dishevelled segment polarity protein 2)
- EIF2B3 (eukaryotic translation initiation factor 2B subunit gamma)
- PARP2 (poly(ADP-ribose) polymerase 2)
- ASGR2 (asialoglycoprotein receptor 2)
- GNA11 (G protein subunit alpha 11)
- TBP (TATA-box binding protein)
- SH3BP5 (SH3 domain binding protein 5)
- CENPS (centromere protein S)
- FBLN1 (fibulin 1)
- GOLPH3L (golgi phosphoprotein 3 like)
- LINC00574 (long independently transcribed non-coding RNA 574)
- CYP4A11 (cytochrome P450 family 4 subfamily A member 11)
